Organism: Homo sapiens
Source: Harmonizome dataset Tahoe Therapeutics Tahoe 100M Perturbation Atlas
Set type: drug perturbation
Association: gene-drug perturbation associations by differential expression of gene following drug perturbation
Measurement: gene expression by RNA-seq

Increased expression (100):
BIRC3, DST, PABPC1, EEF2, AREG, MDM2, ZBTB20, PCBP2, HSP90AB1, EGLN1, SLC2A3, TXNRD1, CELF2, FXR1, PCM1, EXOC6B, CXADR, KIF5B, CRISPLD1, POLR2A, ANXA1, XPO1, PLK2, SLC38A2, BIRC6,
UAP1, CHD1, HUWE1, PHLDA1, ERBB4, PRKCI, ERRFI1, RB1CC1, AKAP9, NEK7, KIF1B, OLR1, EPRS1, IL6ST, SFPQ, TENM3, LMO7, TPM3, NPM1, LDHA, HSPD1, EDN1, BCAS3, PDK4, NFAT5,
OXR1, TEAD1, SBF2, TPR, CSNK1A1, VIM, CEP95, LRBA, HELB, GABARAPL1, NCOR1, CCDC88A, LRP6, DDB2, CCNL1, TBC1D5, EEF1A1, PREPL, KLHL24, DYNC1H1, ATP11A, BLTP1, YEATS2, KMT2C, SBNO1,
EIF4G1, THOC2, MTHFD2, IPMK, GOLGB1, HSPA9, AXIN2, CENPF, NUP58, RALGAPA1, KPNA4, DSPP, GOLT1A, BAZ2A, AKT3, NRXN3, TRA2B, SET, EPHA6, EZR, PRRC2C, MPG, RBPJ, RNMT, NKTR

Decreased expression (100):
- TMSB10 (thymosin beta 10)
- SCD (stearoyl-CoA desaturase)
- HMGA2 (high mobility group AT-hook 2)
- NLGN1 (neuroligin 1)
- GAPDH (glyceraldehyde-3-phosphate dehydrogenase)
- SEMA3A (semaphorin 3A)
- PTMA (prothymosin alpha)
- RPL23 (ribosomal protein L23)
- FTL (ferritin light chain)
- ACTG1 (actin gamma 1)
- RPS19 (ribosomal protein S19)
- RPL37A (ribosomal protein L37a)
- RPS8 (ribosomal protein S8)
- RPS12 (ribosomal protein S12)
- RPL35A (ribosomal protein L35a)
- SMURF2 (SMAD specific E3 ubiquitin protein ligase 2)
- TPT1 (tumor protein, translationally-controlled 1)
- RPLP2 (ribosomal protein lateral stalk subunit P2)
- RPS3 (ribosomal protein S3)
- PITPNC1 (phosphatidylinositol transfer protein cytoplasmic 1)
- RPS6 (ribosomal protein S6)
- RPS27A (ribosomal protein S27a)
- RPS23 (ribosomal protein S23)
- RPS29 (ribosomal protein S29)
- RPLP1 (ribosomal protein lateral stalk subunit P1)
- RPS21 (ribosomal protein S21)
- RPL19 (ribosomal protein L19)
- ASPH (aspartate beta-hydroxylase)
- SEMA3C (semaphorin 3C)
- NHSL1 (NHS like 1)
- BCHE (butyrylcholinesterase)
- CNRIP1 (cannabinoid receptor interacting protein 1)
- LRRTM4 (leucine rich repeat transmembrane neuronal 4)
- MYL12B (myosin light chain 12B)
- RPL37 (ribosomal protein L37)
- RPL36 (ribosomal protein L36)
- ROBO2 (roundabout guidance receptor 2)
- NAP1L1 (nucleosome assembly protein 1 like 1)
- RPL12 (ribosomal protein L12)
- RPL34 (ribosomal protein L34)
- RPS13 (ribosomal protein S13)
- RPL31 (ribosomal protein L31)
- HSP90B1 (heat shock protein 90 beta family member 1)
- SERPINB2 (serpin family B member 2)
- PCDH7 (protocadherin 7)
- RPL38 (ribosomal protein L38)
- RPS15 (ribosomal protein S15)
- RPL26 (ribosomal protein L26)
- DLC1 (DLC1 Rho GTPase activating protein)
- RPS14 (ribosomal protein S14)
- RPL9 (ribosomal protein L9)
- GNAS (GNAS complex locus)
- CUX1 (cut like homeobox 1)
- CUBN (cubilin)
- RPS24 (ribosomal protein S24)
- NAV3 (neuron navigator 3)
- TAS2R14 (taste 2 receptor member 14)
- HSPA5 (heat shock protein family A (Hsp70) member 5)
- INTS6 (integrator complex subunit 6)
- YAP1 (Yes1 associated transcriptional regulator)
- RPS27 (ribosomal protein S27)
- PCDH9 (protocadherin 9)
- RPL11 (ribosomal protein L11)
- S100A10 (S100 calcium binding protein A10)
- PDGFC (platelet derived growth factor C)
- TBCA (tubulin folding cofactor A)
- GNB1 (G protein subunit beta 1)
- RPLP0 (ribosomal protein lateral stalk subunit P0)
- RPL8 (ribosomal protein L8)
- FNDC3B (fibronectin type III domain containing 3B)
- ADIPOR2 (adiponectin receptor 2)
- EHBP1 (EH domain binding protein 1)
- RPS11 (ribosomal protein S11)
- RPS17 (ribosomal protein S17)
- RPL27 (ribosomal protein L27)
- JMJD1C (jumonji domain containing 1C)
- RPS10 (ribosomal protein S10)
- RPS25 (ribosomal protein S25)
- CANX (calnexin)
- MACF1 (microtubule actin crosslinking factor 1)
- UBE2E2 (ubiquitin conjugating enzyme E2 E2)
- CALR (calreticulin)
- VTI1A (vesicle transport through interaction with t-SNAREs 1A)
- ERC1 (ELKS/RAB6-interacting/CAST family member 1)
- TUBB (tubulin beta class I)
- PSMA7 (proteasome 20S subunit alpha 7)
- DIP2B (DIP2 acetate--CoA ligase B (putative))
- RPL32 (ribosomal protein L32)
- RPL28 (ribosomal protein L28)
- RRM2 (ribonucleotide reductase regulatory subunit M2)
- RPS20 (ribosomal protein S20)
- PPP6R3 (protein phosphatase 6 regulatory subunit 3)
- LRMDA (leucine rich melanocyte differentiation associated)
- RPL36A (ribosomal protein L36a)
- TUBA1B (tubulin alpha 1b)
- MSRB3 (methionine sulfoxide reductase B3)
- TRIO (trio Rho guanine nucleotide exchange factor)
- S100A9 (S100 calcium binding protein A9)
- TPM4 (tropomyosin 4)
- TFPI (tissue factor pathway inhibitor)

Set: Apalutamide_A-427
Apalutamide perturbation in A-427 cell line (Tahoe Therapeutics)
